Organism: Homo sapiens
Source: Enrichr library LINCS L1000 Chem Pert
Set type: genes differentially expressed after treatment with a drug or compound
Resource: https://clue.io/

Up-regulated or higher (36):
EPS8, NPBWR2, MVB12B, PNLIPRP2, ITGB3, C5, NPRL3, UBQLN2, CAP2, MELK, DICER1, NR2F6, PMP22, HEMK1, ST3GAL6, PRCP, DDB1, PTK2B, HSPH1, EDA, PMPCA, IGHM, TRIM13, C11orf71, CCDC59,
ADH5, TCERG1, UBE2C, RARB, TAF4, AFF1, ADAP2, ZNF586, CNR1, CBLL1, CHRNA9

Down-regulated or lower (15):
- CD84 (CD84 molecule)
- ERAP1 (endoplasmic reticulum aminopeptidase 1)
- LOC440434
- OXA1L (OXA1L mitochondrial inner membrane insertase)
- SPDL1 (spindle apparatus coiled-coil protein 1)
- IL16 (interleukin 16)
- ADRA1A (adrenoceptor alpha 1A)
- STAT5B (signal transducer and activator of transcription 5B)
- NMT1 (N-myristoyltransferase 1)
- AHNAK (AHNAK nucleoprotein)
- DAXX (death domain associated protein)
- EGFR (epidermal growth factor receptor)
- OXCT1 (3-oxoacid CoA-transferase 1)
- IPO9 (importin 9)
- STK39 (serine/threonine kinase 39)

Gene list: CPC006 A549 6H-elesclomol-10.0
